Gene list: Ifosfamide-143 mg/kg in Saline-Rat-Liver-1d
Species: Rattus norvegicus
Database: Enrichr library DrugMatrix
Set type: genes differentially expressed in rat or human cells and tissues after a compound
Resource: https://ntp.niehs.nih.gov/drugmatrix/

Up-regulated or higher (341):
Abcc2, Abhd14b, Abhd8, Abtb2, Acaa1b, Acads, Ace, Acox2, Acsl1, Acta2, Acy1, Adamtsl4, Adh4, Adhfe1, Agpat2, Ahcy, Aif1, Aifm1, Ak3, Akap4, Akap6, Akr1a1, Akr1d1, Alas1, Aldh3a2,
Amacr, Anapc11, Ang, Anp32a, Aox1, Apc, Apcs, Apoa1, Apoa2, Apoa5, Apoe, Arf5, Arg1, Arl1, Asgr1, Aspg, Atp5f1d, Atp5mc2, Atp5mf, Atp6v0b, Azgp1, Baat, Bmp1, Bsg, C13h1orf115,
C1qa, C1qb, C1qc, C1s, C2, C3, C4bpa, C5h1orf210, C5h1orf50, C8b, C9, Canx, Cbs, Cd302, Cd63, Ceacam9, Cebpa, Cenpi, Ces1e, Cfi, Cfl1, Chpt1, Churc1, Cideb, Cldn3,
Clec4f, Clu, Cnpy3, Col18a1, Cope, Copz1, Cox7a2l, Cox7b, Cp, Cpn1, Cpq, Cpt2, Creg1, Creld2, Csrp1, Ctdsp1, Cth, Ctsc, Ctss, Cuta, Cyb5a, Cyp1a1, Cyp2c22, Cyp2c6, Cyp2e1,
Cyp3a18, Cyp3a23-3a1, Cyp3a9, Cyp4f6, Cyp51, Dcxr, Decr1, Dnajc12, Dnajc3, Dohh, Ebp, Echs1, Eci3, Eef2, Ephx1, Etfb, Exosc4, Fabp1, Fabp7, Fads1, Fah, Fahd1, Fam111a, Fam162a, Fbp1,
Fbxw5, Fcgrt, Fgb, Fh, Fmo5, Foxa2, Ftcd, Fth1, Furin, G0s2, Gabarap, Gch1, Gclc, Gclm, Gda, Gls2, Gmppa, Gne, Gpha2, Grhpr, Grpel1, Gsta2, Gstm1, Gsta3, Gstt3, Hacd2,
Hal, Hcfc1r1, Herpud1, Hexa, Hmox1, Hoga1, Hpn, Hsd17b10, Hsd17b2, Hsd17b6, Hsd3b7, Hspa5, Hspa8, Hspb8, Icam1, Id2, Id3, Idi1, Ifi35, Immt, Inpp5b, Irf7, Isoc2b, Itih3, Itih4,
Katnbl1, Kcna2, Kdelr1, Klf15, Klf9, Klkb1, Lage3, Lamp1, Lamp2, Lamtor1, Lamtor2, Lamtor4, Lcat, Lgals8, LOC100910973, Lrp1, Macrod1, Manf, Masp2, Mat1a, Mbl1, Mgat1, Mgst1, Mrps5, Mst1,
Mtarc1, Mtor, Muc17, Mvk, Myd88, Myh9, Ndfip1, Ndufa3, Ndufs7, Nherf1, Ninj1, Nit1, Nme3, Nop53, Nr0b2, Nr1h3, Nr1i2, Nr2f6, Nudt4, Nupr1, Oas1k, Orm1, Os9, Osgin1, P4hb,
Pabir1, Pbld1, Pccb, Pcyt2, Pde2a, Pdia3, Pdia4, Pdia5, Pgap6, Pgls, Pgrmc1, Pkdcc, Plau, Plg, Plpp2, Pold4, Polg, Pon1, Ppm1a, Prdx1, Prdx4, Proc, Prodh2, Prxl2b, Psma1,
Psma4, Psmb10, Psmb3, Psmb4, Psmb7, Psme2, Puf60, Rab5if, Rbm25l1, Rbm8a, Rcl1, Rex1bd, RGD1309362, Rhoa, Rida, Rnasek, Rnd2, Rnf130, Rnf5, Rpl39, Rpl6, Rps10, Rpsa, Rrp7a, S100b,
Sdc2, Sdf2l1, Selenbp1, Selenof, Selenow, Serp1, Serpina10, Serpina11, Serpina3m, Serpina3n, Serping1, Shmt2, Sigmar1, Slc10a1, Slc17a5, Slc22a1, Slc22a7, Slc27a2, Slc38a3, Slc66a2, Slc6a13, Slc7a12, Slc7a9, Sod2, Spp2,
Srd5a1, Stard10, Suclg1, SULT1C1, Sult1e1, Sult2a1, Tcp1, Timm13, Timm8a1, Tm4sf4, Tmbim6, Tmed2, Tmem150a, Tmem176a, Tmem183a, Tmem205, Tmem223, Tmem53, Tmt1a, Tmub1, Tnf, Tpsb2, Tpt1, Trappc6a, Trir,
Tsku, Tst, Tusc3, Ugdh, UGT1A6, Ung, Upb1, Uqcrc2, Usp18, Vps51, Vtn, Wbp2, Wfdc2, Wsb2, Ypel3

Down-regulated or lower (259):
Cmbl, Fmo1, Ddx6, Fasn, Pklr, Rps15, Ccz1, RGD1565157, Pfdn5, Dnajc15, Tmed7, Cops9, Hrg, Hprt1, C5l1, Cpb2, Slc25a25, Dgat2, Hnrnpk, Hao2, Ldha, F10, Nr1h4, Eif2s1, Dhrs1,
Abcb11, Ppp1r3c, Sdhb, Glyatl2, Tmem50a, Sorbs1, Mcee, Acaa2, Alb, Rps6, Mogs, Laptm4b, Vrk3, Calm2, Slc39a8, Pah, Glul, Nedd4, Rbp1, Map2k5, Reln, LOC685548, Sult1b1, C1qbp, Rps19,
Rab38, Gars1, Diaph1, Cd14, Zfp36l1, Dram2, Prph, Abcb6, Tgoln2, Rps3a, Rbm39, Atp5po, Pgcka1, Rps17, Gc, Apoc1, Mrps35, Rps20, Rpl32, Mat2b, Rarres2, Mag, Pgam1, Gldc, Atp5mc3,
Sephs2, Mmp2, Kmt2b, Dnase1l3, Stac3, Pxmp2, Cela1, Isca2, Sc5d, Serpina3c, Gnmt, Arhgef28, Ndufb5, Bpnt1, Col4a1, Ca3, Polr2i, Tnfaip1, Amfr, Ldhal1, Chmp5, Bckdhb, Ibsp, Avpr1a, Pnrc2,
Emc10, Fahd2a, Faap24, Mrpl28, Itpa, Chst10, Sert1, Naxd, Ghdc, Vmp1, Glod5, Pigr, Dapk1, Papss1, Egfr, Rpl10, Atp5f1c, Aldh6a1, Urod, G6pc1, Tars1, Haao, Ptgr1, Trap1, Sar1b,
Tmem14c, Ece1, Rpl12, Uba2, Yipf1, LOC302085, Echdc2, Slc22a18, Tmed9, Gtf2h5, Mtch2, Cox14, Trappc13, Araf, Ankrd13c, Pkig, Vdac2, Notch2, Pacc1, Bzw1, Dusp7, Havcr1, Uox, Stmn1, Nnt,
Med1, Phb2, Psma6, Hp, Adora3, Ndufaf8, Mtarc2, Carhsp1, Atp5mc1, Uqcrh, Hmga2, Cdc50a, C4bpb, Acss2, Tnfrsf9, Nipsnap1, Dio1, HSD3B, Capn15, Lhpp, Serpind1, Gpalpp1, Tln2, Inhbe, Sparc,
Selenop, Eif2s2, Slco2b1, Slc39a4, Bkgd, Alad, Pfkfb1, Fbxo9, Tacr1, Depp1, Marveld1, Aadac, Hspe1, Ephx2, Alas2, Ndufb11, Smad5, Tbca, Rbis, Sult1a1, Khk, Fam98a, Comt, Pmvk, Atp6ap2,
Mdh2, Acly, Hacl1, Rnf128, Cycs, Sod1, Pck1, Clpx, Pyroxd2, Adtrp, Cisd1, St3gal6, Pemt, Nlgn2, Mrpl16, Crem, Pecr, Cyp1a2, Stt3b, Fads2, Cdo1, RGD1561181, Mrps23, Sub1, Nptxr,
Ndufb8, Use1, Popdc2, Gamt, Ugt2b15, Mgat3, Rpl23, Ddc, Gbe1, Mif, Aqp5, Scn4a, Pts, Tmem256, Hadh, Cyp7a1, Nrep, Rps8, Zfhx4, Psmg1, Mrps7, Mrfap1, Acsl4, Zfand6, Tubb4b,
Ubl3, Acadl, Luc7l2, Banf1, Fst, Cyp2c11, Txn1, Anpep, Kat2b
